Organism: Homo sapiens
Source: Enrichr library LINCS L1000 Chem Pert
Set type: genes differentially expressed after treatment with a drug or compound
Resource: https://clue.io/

Up-regulated or higher (101):
ABCC6, ACBD3, ALDH2, ALDOC, ALOX5AP, AOC1, ARSL, ASNS, ATF4, BIRC2, BPIFA1, BTG1, BZW2, CAPG, CAVIN3, CCDC92, CCPG1, CD24, CD55, CEBPA, CHMP1B, CITED2, CLIC4, CREB3L1, CTH,
CTSA, CYP4B1, DDIT3, DDX17, DDX3Y, DRAM1, DUSP10, EIF1AY, EPS8, FOLR1, FOXO4, FTH1, FXYD2, FZD7, GLRX, GPC4, GRN, GSN, GULP1, H2AC25, HERPUD1, HMOX1, IDS, IGBP1, IGHD,
IGKV1-5, IGL, IGLJ3, IRS2, ITM2A, JAG1, KBTBD11, KDELR3, KLF4, LGALS3, LGR4, MFAP5, MID1, MINDY1, MVP, MXI1, NEU1, NUCB2, NUPR1, ORAI3, OXTR, PHGDH, PLA1A, PLA2G10, PPP1R3C,
QPRT, RABAC1, RAP1GAP, RBPMS, RNASET2, RPS4Y1, SGK1, SLC2A3, SLC7A11, SMCO4, SQSTM1, SULT1A1, SULT1C2, SYBU, TENT5A, TESC, TIMP1, TNS1, TSPAN8, TUBA1A, UCP2, VAT1, WDTC1, WIPI1, XK,
YPEL5

Down-regulated or lower (62):
- ALDH1A3 (aldehyde dehydrogenase 1 family member A3)
- ATAD2 (ATPase family AAA domain containing 2)
- AUTS2 (activator of transcription and developmental regulator AUTS2)
- BIRC5 (baculoviral IAP repeat containing 5)
- BUB1 (BUB1 mitotic checkpoint serine/threonine kinase)
- C7 (complement C7)
- CAV1 (caveolin 1)
- CCDC86 (coiled-coil domain containing 86)
- CCNA2 (cyclin A2)
- CCNE2 (cyclin E2)
- CDC20 (cell division cycle 20)
- CDC42 (cell division cycle 42)
- CDK1 (cyclin dependent kinase 1)
- CDKN3 (cyclin dependent kinase inhibitor 3)
- CENPU (centromere protein U)
- CHEK2 (checkpoint kinase 2)
- CTNNAL1 (catenin alpha like 1)
- DNAJC9 (DnaJ heat shock protein family (Hsp40) member C9)
- EFEMP1 (EGF-like fibulin extracellular matrix protein 1)
- ELK3 (ETS transcription factor ELK3)
- FPGS (folylpolyglutamate synthase)
- GABPB1 (GA binding protein transcription factor subunit beta 1)
- GBP1 (guanylate binding protein 1)
- GINS1 (GINS complex subunit 1)
- GINS2 (GINS complex subunit 2)
- GPR171 (G protein-coupled receptor 171)
- GPR37 (G protein-coupled receptor 37)
- GRWD1 (glutamate rich WD repeat containing 1)
- HAT1 (histone acetyltransferase 1)
- HOXB7 (homeobox B7)
- HPRT1 (hypoxanthine phosphoribosyltransferase 1)
- ID3 (inhibitor of DNA binding 3)
- KCTD12 (potassium channel tetramerization domain containing 12)
- KIF20A (kinesin family member 20A)
- LOXL2 (lysyl oxidase like 2)
- MCM2 (minichromosome maintenance complex component 2)
- MCM4 (minichromosome maintenance complex component 4)
- NPY1R (neuropeptide Y receptor Y1)
- NR2F1 (nuclear receptor subfamily 2 group F member 1)
- OIP5 (Opa interacting protein 5)
- PAICS (phosphoribosylaminoimidazole carboxylase and phosphoribosylaminoimidazolesuccinocarboxamide synthase)
- PBK (PDZ binding kinase)
- PDLIM1 (PDZ and LIM domain 1)
- PEG10 (paternally expressed 10)
- PLA2G2A (phospholipase A2 group IIA)
- PLK1 (polo like kinase 1)
- POLE2 (DNA polymerase epsilon 2, accessory subunit)
- POLE3 (DNA polymerase epsilon 3, accessory subunit)
- POU4F1 (POU class 4 homeobox 1)
- PPAT (phosphoribosyl pyrophosphate amidotransferase)
- PRKACB (protein kinase cAMP-activated catalytic subunit beta)
- PXMP2 (peroxisomal membrane protein 2)
- RDX (radixin)
- RFC3 (replication factor C subunit 3)
- SCARB2 (scavenger receptor class B member 2)
- SMNDC1 (survival motor neuron domain containing 1)
- SPARCL1 (SPARC like 1)
- SPRR1B (small proline rich protein 1B)
- TACC3 (transforming acidic coiled-coil containing protein 3)
- THBS1 (thrombospondin 1)
- TRIP13 (thyroid hormone receptor interactor 13)
- YKT6 (YKT6 vesicular SNARE protein)

Gene set: LJP007 HT29 24H-WZ-4002-10
